# Cepharanthine_SW 900

Organism: Homo sapiens
Source: Harmonizome dataset Tahoe Therapeutics Tahoe 100M Perturbation Atlas
Set type: drug perturbation
Association: gene-drug perturbation associations by differential expression of gene following drug perturbation
Measurement: gene expression by RNA-seq

Cepharanthine perturbation in SW 900 cell line (Tahoe Therapeutics)

Increased expression (100):
FN1 FTH1 NAMPT GBE1 DCBLD2 ASPH SMAD3 HSP90B1 OSMR TMSB4X CRIM1 GPCPD1 P4HA1 FAM13A PLOD2 APP AKAP12 GRB10 SPTBN1 SCD ITGA1 MYH9 VEGFA TRIO LOXL2
AHNAK LIFR CALR ANKRD28 PPP1R15A WWTR1 TPR MCTP2 ITGA2 ITGA3 PLEC ELL2 BHLHE40 YWHAZ HIVEP2 FAT1 LIMCH1 DENND5B DOCK5 SUPT5H HMGA2 HSPA8 HIPK2 RPH3AL SLC6A6
PPFIBP1 ZNRF1 AHNAK2 HIF1A SEC23A SFTPA2 TMEM156 EZR TPM3 AFF1 DDIT4 CAB39 MLPH EFNA5 PIP5K1A PRKAR1A CD55 RUNX2 AOPEP LAMC1 CDH11 FLNB ARHGEF12 MAP3K5 PRPF8
CANX STC2 EMP1 HNRNPU TGFA ZNF160 CNIH3 MUSK PTK2 NFE2L1 PARD3 NT5E NFATC2 RERE ETV6 DHRS3 HLA-C NPM1 SF3B1 LTBP1 PELO CAMK1D EHBP1L1 SHB MAP3K9

Decreased expression (100):
- GAPDH (glyceraldehyde-3-phosphate dehydrogenase)
- CYP1B1 (cytochrome P450 family 1 subfamily B member 1)
- NRG1 (neuregulin 1)
- VCL (vinculin)
- IFI27 (interferon alpha inducible protein 27)
- TMSB10 (thymosin beta 10)
- S100A6 (S100 calcium binding protein A6)
- PHLDA1 (pleckstrin homology like domain family A member 1)
- SQSTM1 (sequestosome 1)
- ZFP36L1 (ZFP36 like 1 zinc finger CCCH-type)
- LOC102724023 (glutamine amidotransferase class 1 domain containing 3B)
- FTL (ferritin light chain)
- POTEF (POTE ankyrin domain family member F)
- EGR1 (early growth response 1)
- HMGA1 (high mobility group AT-hook 1)
- VIM (vimentin)
- HSP90AA1 (heat shock protein 90 alpha family class A member 1)
- PTMA (prothymosin alpha)
- TBC1D8 (TBC1 domain family member 8)
- MT2A (metallothionein 2A)
- INTS6 (integrator complex subunit 6)
- RABGEF1 (RAB guanine nucleotide exchange factor 1)
- CENPF (centromere protein F)
- EXT1 (exostosin glycosyltransferase 1)
- AEBP2 (AE binding protein 2)
- P4HB (prolyl 4-hydroxylase subunit beta)
- GPATCH2L (G-patch domain containing 2 like)
- RPS6 (ribosomal protein S6)
- RPL9 (ribosomal protein L9)
- TPT1 (tumor protein, translationally-controlled 1)
- ADIPOR2 (adiponectin receptor 2)
- RPS24 (ribosomal protein S24)
- PFN1 (profilin 1)
- SPDYA (speedy/RINGO cell cycle regulator family member A)
- NTN4 (netrin 4)
- S100A9 (S100 calcium binding protein A9)
- RPS21 (ribosomal protein S21)
- IFI6 (interferon alpha inducible protein 6)
- PLIN2 (perilipin 2)
- RPL35A (ribosomal protein L35a)
- ASH1L (ASH1 like histone lysine methyltransferase)
- MAP1B (microtubule associated protein 1B)
- RPL34 (ribosomal protein L34)
- BLZF1 (basic leucine zipper nuclear factor 1)
- VMP1 (vacuole membrane protein 1)
- RPS23 (ribosomal protein S23)
- NUCKS1 (nuclear casein kinase and cyclin dependent kinase substrate 1)
- LY6E (lymphocyte antigen 6 family member E)
- KRT81 (keratin 81)
- TOP2A (DNA topoisomerase II alpha)
- RPL31 (ribosomal protein L31)
- CTSD (cathepsin D)
- ZSWIM6 (zinc finger SWIM-type containing 6)
- SYT1 (synaptotagmin 1)
- RPS29 (ribosomal protein S29)
- RAB7A (RAB7A, member RAS oncogene family)
- RPLP2 (ribosomal protein lateral stalk subunit P2)
- HNRNPH1 (heterogeneous nuclear ribonucleoprotein H1)
- RPL37 (ribosomal protein L37)
- CPEB4 (cytoplasmic polyadenylation element binding protein 4)
- RPS5 (ribosomal protein S5)
- BIRC6 (baculoviral IAP repeat containing 6)
- IER3 (immediate early response 3)
- ARF4 (ARF GTPase 4)
- PDLIM5 (PDZ and LIM domain 5)
- RPS12 (ribosomal protein S12)
- KHDRBS1 (KH RNA binding domain containing, signal transduction associated 1)
- RPL11 (ribosomal protein L11)
- EIF5B (eukaryotic translation initiation factor 5B)
- ARL6IP1 (ARL6 interacting reticulophagy regulator 1)
- RPLP0 (ribosomal protein lateral stalk subunit P0)
- UBAP2 (ubiquitin associated protein 2)
- UQCRB (ubiquinol-cytochrome c reductase binding protein)
- DSTN (destrin, actin depolymerizing factor)
- GNB1 (G protein subunit beta 1)
- CALM2 (calmodulin 2)
- SEC31A (SEC31 homolog A, COPII component)
- TPM4 (tropomyosin 4)
- ERLEC1 (endoplasmic reticulum lectin 1)
- KLHL5 (kelch like family member 5)
- TUBA1B (tubulin alpha 1b)
- RPL30 (ribosomal protein L30)
- TMBIM6 (transmembrane BAX inhibitor motif containing 6)
- RPLP1 (ribosomal protein lateral stalk subunit P1)
- IRF2BP2 (interferon regulatory factor 2 binding protein 2)
- PRH1 (proline rich protein HaeIII subfamily 1)
- TAGLN2 (transgelin 2)
- TBCA (tubulin folding cofactor A)
- RPS27A (ribosomal protein S27a)
- RPL26 (ribosomal protein L26)
- ERO1A (endoplasmic reticulum oxidoreductase 1 alpha)
- CCDC138 (coiled-coil domain containing 138)
- TPI1 (triosephosphate isomerase 1)
- BICD1 (BICD cargo adaptor 1)
- RPS19 (ribosomal protein S19)
- RPS25 (ribosomal protein S25)
- DIAPH3 (diaphanous related formin 3)
- RPS28 (ribosomal protein S28)
- PABPC1 (poly(A) binding protein cytoplasmic 1)
- KPNB1 (karyopherin subunit beta 1)
